Set: LY-2784544
Species: Homo sapiens
Database: Enrichr library LINCS L1000 Chem Pert Consensus Sigs
Set type: genes differentially expressed after treatment with a drug or compound
Resource: https://maayanlab.cloud/sigcom-lincs/#/Download

Up-regulated or higher (240):
A2M, ACP1, ACTN1, ACYP2, ADGRG2, ADIRF, ADK, AGR2, AHCY, AHSG, AHSP, ALB, ALCAM, ALG5, AMBP, AP1S1, APOA1, APOH, AREG, ARNT2, ARPP19, BAX, BCL2A1, BEX1, BEX4,
BIRC2, BIRC5, BTG3, C1D, C3, CA12, CA2, CALML5, CALR, CAMK2N1, CAV1, CCL2, CCL20, CCNA2, CCNB2, CD52, CD59, CD69, CDC20, CDC42, CDH1, CHI3L1, CHI3L2, CHMP2B, CKS2,
CLIC5, CLU, COCH, COMMD8, COX4I1, CREM, CRIP2, CSGALNACT2, CTSD, CX3CL1, CXCL1, CXCL14, CXCL2, CXCL3, CXCL6, CXCL8, DEPDC1, DHCR7, DKK1, DLD, DLK1, DNAJB9, DNAJC12, DNAJC6, DNASE1L3,
E2F5, EAF2, EEF1A2, EEF1E1, EIF4E2, ELF1, ELOVL1, ELOVL2, EN1, EPCAM, EREG, ESR1, ETFA, FABP1, FAM107A, FAM162A, FAS, FASN, FGA, FGB, FGL1, FKBP1B, FTH1, GABRP, GAPDH,
GCH1, GGH, GPM6B, GPR37, GRB7, GRIA2, GUCY1A1, GUK1, HBD, HHEX, HIGD1A, HMGA1, HMGCS2, HSD17B2, HSPA13, HYAL1, IFI27, IGFBP1, IKZF1, IL1RAP, IL32, ITGA6, ITGB1BP1, ITIH2, ITM2C,
KRT14, KRT17, KRT19, KRT20, KRT23, KRT8, KYAT3, LGALS3BP, LGALS4, LMO3, LPL, LTF, LYPLA1, LYRM1, MAP7, MAPKAPK2, MBOAT2, MMP10, MMP9, MNAT1, MOB4, MPC1, MRPL39, MRPL42, MSLN,
NDUFB5, NEBL, NELL2, NKX2-2, NNMT, NPY1R, NT5E, ODC1, ORM1, PAH, PBK, PCK1, PCP4, PCSK1, PDCD10, PDE4B, PEG3, PHLDA1, PLA2G4C, PLEKHF2, PLK1, PMP2, PNO1, PPA1, PPIF,
PRDX2, PRKACB, PRNP, PSAT1, PSMA7, PTGDS, PTP4A1, RAB21, RBP1, RELB, RFTN1, RGCC, RGS10, RHOC, S100A14, S100B, S100P, SCG2, SCG5, SCGB2A2, SCRG1, SDC2, SDC4, SEC62, SELENOP,
SERPINA1, SERPINA3, SERPINA5, SERPINA6, SERPINB5, SLC26A3, SLC2A1, SLC39A6, SLC39A8, SLPI, SORD, SOX9, SPOCK2, SRP72, SSBP2, SSR3, STEAP1, STK17A, SUB1, TANK, TCL1A, TDO2, TDP2, TESC, TF,
TFRC, TIMM9, TM4SF4, TMEM158, TPM4, TRAPPC3, TSPAN13, TXNDC9, UBE2S, UCHL3, UGT2B28, UPK1B, VCAM1, ZFAND1, ZNF226

Down-regulated or lower (244):
ABCA1, ACADVL, ACLY, ACSL1, ADIPOQ, AHCYL1, AHNAK, AKR1B1, ALDH1A1, ALDH1A3, APLP2, ARAP1, ARGLU1, ASPN, ATP8B1, BBS1, BICC1, BNC2, BRD8, C1QTNF3, CALCOCO1, CAPN2, CARMIL1, CASC3, CBX1,
CCP110, CDC45, CDK5RAP3, CEACAM6, CEMIP2, CFD, CHMP6, CILP, COG7, COL14A1, COL5A1, COL5A2, COLEC12, COPS7A, COX8A, CRISPLD2, CRYBG3, CTBP2, DACT1, DAPK1, DCN, DDX11, DDX17, DDX5, DEPP1,
DEPTOR, DNAJC13, DNMBP, DOCK9, DPYSL2, DPYSL3, DUSP1, DVL3, EAPP, EFEMP1, EGR1, EIF4G3, ELN, ENAH, ENO2, EPB41L2, EPHB2, F13A1, FAM193B, FAP, FBLN1, FBN1, FBXW2, FCER1G, FMO2,
FOSB, FOXO4, FRY, FSTL1, FUT8, FZD2, GABARAPL1, GADD45B, GADD45G, GDF15, GOLGA8A, GOLM1, GPATCH8, GPX1, GSDMB, GSTA4, HDAC6, HSPA1A, HSPA6, HSPB8, IFI16, IFRD2, IL6R, IMPA2, IRF9,
IRS2, ITGAM, ITGBL1, JMJD1C, KBTBD11, KCTD12, KDM3B, KDM5A, KDM5D, KLF4, KMT5B, LAMA2, LGR5, LOX, LPCAT1, LYST, MAF, MAFB, MAST2, MDFIC, ME3, MEF2C, METTL17, MGP, MKRN1,
MN1, MSANTD2, MSRB2, MTMR11, MXI1, NAA40, NAV2, NCOA2, NFATC4, NKX2-1, NOTCH2, NOTCH2NLA, NOX4, NPC1, NPC2, NPIPA1, NR3C1, NUP160, NUP210, NXN, OGT, PAN2, PBX3, PCSK5, PDGFD,
PDGFRA, PDGFRL, PDZK1IP1, PER3, PFAS, PGGHG, PIEZO2, PILRB, PKD2, PLAAT3, PLBD1, PLEKHA5, PLIN1, PLXDC1, PLXNC1, PMP22, POGZ, PRRC2B, PTCH1, PTGIS, PWWP3A, RAD9A, RALGDS, RASSF4, RBM23,
RBPMS, RCBTB2, RECK, REG1A, RERE, RHOBTB3, RNMT, RPL10, RPRD2, RPS4Y1, RPS6KA5, RRAGD, RUFY3, RXRA, SCPEP1, SEMA3C, SEMA4D, SETBP1, SFRP4, SFTPA2, SGK1, SLC25A14, SLC2A3, SLC37A4, SMARCC2,
SNX11, SPATA20, SPOP, SRSF1, STATH, STC1, SULF1, SULT1C2, SUOX, SUPT16H, SVIL, SYNE1, SYNE2, SYT17, TBX3, TCN1, TLK2, TLR4, TMC5, TNFSF10, TNNT1, TPI1, TPSAB1, TPSB2, TRIB2,
TRIO, TSC1, TSC22D3, TTC38, TTN, TUG1, UBE3B, VAT1, VCAN, YBX3, YPEL1, ZBTB18, ZBTB20, ZBTB35, ZEB2, ZNF106, ZNF160, ZNF586, ZZEF1
